Irs2 KO mouse GSE2556 sample 331
Mus musculus, Enrichr library Gene Perturbations from GEO

Study: GSE2556
Set type: genes differentially expressed after knockdown, knockout, mutation or overexpression of the named gene
Resource: http://www.ncbi.nlm.nih.gov/geo/

Up-regulated or higher (348):
2610524H06Rik, Acly, Aco2, Acta2, Actb, Actc1, Actg1, Actn1, Actr3, Adprh, Aimp2, Akr1a1, Anapc11, Anapc5, Anp32b, Anxa1, Anxa2, Anxa3, Anxa4, Anxa6, Ap2m1, Apex1, Arf1, Arf4, Arf5,
Arhgdia, Arln, Arpc2, Asns, Atf4, Atf5, Atp5c1-ps, Atp5f1a, Atp5f1c, Atp5if1, Atp6v0b, Atp6v0c, Atp6v1a, Atp6v1d, Banf1, Basp1, Bcat1, Bcl3, Bscl2, Btf3, Bud31, Calm1, Calu, Ccl2, Ccl9,
Cct3, Cct4, Cd63, Cdk4, Cdkn1c, Cetn3, Cfl1, Cks1b, Clic4, Clta, Cltc, Cnih1, Cnn3, Col1a1, Col3a1, Col5a2, Col8a1, Copa, Cops6, Coro1b, Cox5b, Cox7c, Cpt1a, Crabp1, Creb3l1,
Crip1, Cript, Crlf3, Csrp2, Cstb, Ctnnb1, Ctps1, Ctsl, Cyba, Cyc1, Cyp51, Dbi, Dcn, Dctn3, Ddb1, Degs1, Dlk1, Dnaja1, Dnaja3, Dpt, Dscaml1, Dynll1, Dynlt1a, Efnb2, Eif1,
Eif3c, Eif3j1, Eif3k, Eif4a3, Elob, Emp1, Emp3, Eng, Eno1b, Eprs1, Erh, Esd, F3, Fads1, Fbln2, Fdps, Fkbp1a, Fkbp2, Flii, Fzd2, Gabarap, Gapdh, Gars1, Gas5, Gdi2,
Ghitm, Glrx3, Gm11353, Gm11847, Gm15772, Gng5, Gpi1, Gps1, Gsto1, Gstp1, H2az1, H3f3b, Hcfc1r1, Hdgf, Hdlbp, Hif1a, Hint1, Hmgcs1, Hmgn1, Hsp90aa1, Hspa5, Hspa9, Htra2, Dap, Iars1,
Idi1, Ifi211, Ifi30, Ifih1, Ifit1, Igfbp6, Irgm2, Isg15, Isyna1, Itgav, Itm2b, Jmjd6, Jpt1, Jtb, Kdelr3, Krtap5-1, Krtcap2, Ldha, Ldlr, Lgals1, Lrrc59, Ly6e, Mapk6, Mcm2, Mcrip1,
Mdfic, Mdh2, Mef2d, Mgp, Mir686, Morf4l1, Mrpl38, Mrpl45, Mrpl52, Mrps14, Mrps24, Msmo1, Mt2, Mthfd2, Myadm, Myl12a, Naxe, Drg1, Ndufa11, Ndufa7, Ndufa9, Ndufb8, Ndufc1, Ndufs2, Ndufs6,
Ndufv1, Nhp2, Nop2, Npm1, Nrep, Ociad1, Ogn, Ostc, Pcbp1, Pcbp2, Pcna, Pcyt2, Pdcd5, Pdhb, Pgam1, Pgk1, Pgls, Phb2, Phldb2, Pigs, Pkm, Plac9, Plat, Plin2, Plk2,
Pnp, Polr2g, Postn, Ppia, Ppp1r14b, Ppp4c, Prdx1, Prr13, Psat1, Psma2, Psma3, Psma7, Psmb10, Psmb2, Psmb3, Psmb6, Psmc6, Psmd1, Psmd5, Psmd6, Psme2, Ptgis, Ptms, Pttg1ip, Rab34,
Rab5c, Rac1, Rack1, Raet1a, Ran, Ranbp1, Retreg1, Rnasek, Rnf10, Rpl13a, Rpl19, Rpl22l1, Rps27a, Rps3, Rps6, Rragc, Rtn4, S100a6, Scd2, Sdc2, Sdc4, Sdhc, Sec13, Sec61g, Selenof,
Septin7, Septin9, Serp1, Serpinb6a, Serpinb9, Serpinh1, Spp1, Slc1a4, Slc35b1, Slc6a9, Slc7a5, Smc4, Snrnp25, Snrpb, Snrpd2, Snu13, Snx3, Snx6, Sprr1a, Sprr2e, Sqle, Srebf1, Srm, Srsf2, Srsf9,
Ssr3, Ssrp1, Stoml2, Strap, Sumo3, Tagln, Tbrg1, Tgfb1i1, Thbs2, Tmed7, Tmem14c, Tmem165, Tmem167, Tmem223, Tmem97, Tmod3, Tmsb10, Tpi1, Tpm4, Tpt1, Trappc1, Trib3, Trim28, Trp53, Tspo,
Tuba1a, Tuba1b, Tuba1c, Tubb3, Tubb6, Txn1, U2af2, Ubap2, Ubb, Ube2l3, Unc50, Uqcr10, Uqcrb, Uqcrc1, Uqcrq, Vcl, Vmp1, Vps29, Wdr1, Wls, Xbp1, Zc3h11a, Zic1

Down-regulated or lower (252):
6430706D22Rik, Ypel3, Rsrp1, Tmem176b, H2-K1, Hsp90b1, Cebpa, Lamp1, Clic1, Ptov1, Fth1, H2ac6, Phka2, Pdcd4, H1f0, Plpp3, Rasa3, Ramp2, Col6a1, Rspo2, Rps11, Lrp1, Lsp1, Lpl, Rplp1,
Rpl27a, Rpl8, Gstm1, Rnf167, Ctsd, Rplp0, Rps28, C4a, Morf4l2, Col6a3, Mbtps1, Myl1, Lima1, Tspan4, Igsf10, Penk, Crtap, Tgtp1, H2-K2, Cbx6, Polr2m, Anxa5, Eef2, Smoc2, Col4a1,
Mfap2, Apod, Bgn, Slc29a1, Pld3, Gcdh, H2ax, Glg1, Rpl13, H2az2, Ifi27l2a, Rab9, Mest, Prrx2, Galnt2, Prnp, Ftl1-ps2, Gpc4, Ptn, Sfrp1, Ifit3, Mxd4, Nrp1, App, S100a4,
Jak1, Srst, Mrfap1, Ogfr, Rpl3, Pik3r2, Rpl5, Pdgfra, Col4a2, Rps18-ps6, Pnrc2, Man2a1, Adh1, Psap, Cox6c, Dync1h1, Cfap68, Cst3, Eef1a1, St3gal1, Rpl41, Tpp1, Mgst3, Tmem119, Gas6,
Cacnb3, Adm, Rps24, Ubc, Ube2r2, Ly6c1, Jund, Iigp1, Plp2, Cdkn2a, Armcx2, Eif2s3x, Lgals3bp, Cxcl12, Art3, Pcolce, Lox, Rpl34, Ctsa, Npc2, Gnai2, Cyp1b1, B2m, Prdx4, H2-D1,
Gdi1, Ly6a, Nono, Plin4, Nedd4, Rasa4, Dnm1, Cdc16, Ahcyl1, Plpp1, Gpx3, Raly, Lgals3, Ralgds, Maged2, Adam23, Psmb8, Ephx1, Uqcrh, Gsn, Rps4x, Tmed3, Capn6, H2-Q7, Abcd3,
Tnni1, Tpm1, Fst, Tmsb4x, Emd, Laptm4a, Il6st, Cpe, Rpl28, S100a11, Sat1, Tsc22d1, Thbs1, Abl1, Col1a2, Tef, H2-T22, A4galt, Rin2, Wdr6, Tmem176a, Maged1, Ugt1a10, Fgfr1, Zfr,
Colgalt1, Sgce, Cxcl5, Gaa, Ybx1, S100a13, H1f2, Ifitm3, Gm10221, Polr2k, Ccn5, Bsg, Tceal9, Pabpc1, Snai2, Idh2, Sun2, Gas1, Rpl7, Selenbp2, Sparcl1, Btg1, Cdkn2c, Cox7a2l, Serpina3g,
Dkk3, Rps16-ps2, Ppp3ca, Ank, Il1rn, Rpl27a-ps4, Ppl, Itm2a, Rps5, Gas2, Acadm, Sh3bgrl, Tle5, Usp18, Akt2, Islr, H19, Cyb5a, Ak1, Surf4, Tspan6, Enpp2, Mt1, Ahnak, Pltp,
Med12, Ifi202b, 2210419D22Rik, Calml4, Rps7, Cd99, Ctdsp2, Pdha1, Cox6a1, Rpl10, Agt, Acta1, Kng1, Rps27rt, Rbbp7, Nfix, Hmox1, Sfrp2, Svil, Rpl37, Vbp1, Marcks, Epn1, Fstl1, Pcdhga10,
Lamp2, Col6a2
